Organism: Homo sapiens
Source: CM4AI KOLF21J CRISPRi Gene Perturbation Atlas, Harmonizome

Up-regulated genes (272):
A3GALT2, ABCC11, ACER1, ACOX2, ACSBG1, ADAM17, ADAM28, ADGRE3, ADGRF1, ADRB2, AGMO, AGO1, AGPS, ALLC, ANHX, ANKRD22, ANXA3, APOL6, AQP7, ARHGDIB, ART1, ASB5, ASIC3, ATXN2L, ATXN7L1,
AVPR1B, BAG6, BDKRB2, BTBD19, BTNL8, C18orf63, C4BPA, C8orf89, C9orf57, CALML6, CAMK2B, CCDC178, CCDC91, CCL25, CCL27, CCR7, CCT3, CDCP2, CDRT15L2, CEP85L, CFAP61, CIAO3, CIMIP1, CIROP, CLCF1,
CNBP, COP1, COX7A1, COX8C, CRACR2A, CREB3L3, CSAG3, CTSS, CTXN3, CXCL1, CYP4F12, CYSRT1, DACH2, DBX2, DEFB134, DIRAS2, DNAI7, DNASE1L2, DPYD, EARS2, EBF2, ENDOV, EXOC3L1, F5, FABP9,
FAIM2, FAM167A, FAM228A, FAM90A1, FDPS, FIMP1, FOXP3, FPR2, FRAS1, GALNTL5, GBP6, GBX2, GCM2, GIPR, GJB7, GLP2R, GLRA3, GLRX3, GLUD2, GMFG, GNA15, GPD1, GRIN3B, GSTT2, GSTT4,
GUCY2F, H3C12, HMGB4, HS6ST3, HTRA4, ICAM5, IL16, IL17B, IMPG1, ITGA11, ITPKA, JAML, KCNJ15, KCNT1, KCNV1, KCTD7, KIF19, KIF2B, KIF3B, KLK3, KNCN, LAIR1, LARP7, LCN8, LDLRAD1,
LEF1, LGALS2, LGALS7B, LGSN, LIX1, LMF1, LPIN2, LRRC15, LRRC24, LRRC38, LRRIQ4, LTB, LY96, MAG, MAGIX, MAPK11, MAPK3, MEST, MFF, MORN5, MRTO4, MYH6, MYO1D, NADK, NANOS3,
NMRK2, NMT2, NR0B1, NSFL1C, NTN5, NUTM2B, NWD2, ODF4, OPRK1, OR2B11, OR3A1, OR4D1, OR4M2, OR5AS1, OVGP1, OVOL3, PCDHGA4, PCDHGB1, PCDHGB4, PIK3C2G, PLEK2, PLG, PLGLB2, PLXNB2, PNPLA2,
PODN, POMT2, POTEE, PPEF2, PRIM2, PRPF19, PRR20G, PRR33, PRR35, PRSS36, PRSS41, PSMA8, PTGS1, PVRIG, RAB40AL, RAB43, RASA4, RAX, REELD1, REN, RERGL, RGPD4, RHOXF2, RNASE1, RNF224,
ROPN1, RRAD, SAMD15, SELL, SELPLG, SH2D1B, SHISA8, SHOX, SIN3B, SIX3, SLC25A39, SLC39A9, SLC44A1, SLC46A3, SLC4A1, SLC7A4, SMARCB1, SMCO3, SOCS4, SOWAHB, SPACA3, SPACA5, SPDEF, SPEM1, SPMIP9,
SPNS3, SPPL2A, SPRN, STARD6, SULT1A4, TAGLN, TAS2R13, TAS2R46, TBC1D3I, TBC1D7-LOC100130357, TCTN3, TESMIN, TET1, TGM4, THEM5, THPO, TIGIT, TLR4, TMEM200B, TMEM86A, TMOD4, TMPRSS12, TMPRSS15, TSPAN1, TSPAN16,
TTLL8, TUG1, TXNDC15, UBE4B, UBQLNL, UGT2A1, URM1, UTS2, VCX3A, VWA5B2, WNT16, YIPF7, ZACN, ZBED6, ZC3H11D, ZNF215, ZNF32, ZNF467, ZNF471, ZNF660, ZP2, ZRANB1

Silenced gene: FHOD1
